Set: BRD-K92571446_WZ-3105_PC3_24_h_1.11_um
Species: Homo sapiens
Database: Harmonizome dataset LINCS L1000 CMAP Signatures of Differentially Expressed Genes for Small Molecules
Set type: small molecule perturbation
Association: gene-small molecule associations by differential expression of gene following small molecule perturbation
Measurement: gene expression by L1000 assay

Increased expression (175):
MME, 1060P11.3, LYN, PRG2, COL4A6, SFRP4, HLA-DQB1, CYBRD1, CXCL10, TMT1A, CNOT4, LDOC1, NCF4, PYCARD, CALD1, THAP11, FN1, CXCL9, SCGB1A1, GJA1, CCL4, F13A1, LAMP5, TNFAIP3, SERPINF1,
KCNJ2, TUSC3, CLEC5A, KCNK3, RARRES2, MXI1, TSPAN7, TPP1, HLA-C, RGS16, ITM2A, MAGEA6, BTG2, MS4A3, BPI, CD74, ATF3, CXCL13, SCNN1A, ALDH5A1, GREM1, IGFBP3, CLIC5, ANXA4, H2AC6,
H1-2, IDH2, ENTPD1, ANXA9, FPR3, A2M, NQO2, BPIFA1, PEG10, FLRT2, G0S2, TFPI2, ALB, ADGRF5, THY1, DEFA4, SCG5, IDO1, EPHX1, IDS, HLA-F, PPP1R16B, MAGEA3, ITGA4, PCBP2,
RGCC, THBS1, ELANE, WT1, CXCL12, ORM1, ASPN, SLC2A3, APOB, DKK3, FRZB, PPP1R3C, CCL5, SOX17, ADH1B, SNN, ZNF423, C7, CSTA, SAMSN1, ESR1, DNPH1, MMP9, CHI3L1, RHOB,
ITM2C, FOS, CADM1, TF, SLPI, WBP2, IGFBP2, GAS6, MEIS2, H2BC21, PSMB9, CXCL8, IGHM, MOXD1, H3C10, AZU1, PTPRC, APOA1, NR4A2, BCAM, PTN, IGL, COL4A5, CYP4B1, CCL2,
MPO, CLEC10A, COL6A1, CHAC1, TRD, ASS1, ID2, CLU, HLA-DQA1, STAR, SPP1, HSPA6, COL14A1, FGFR2, CPA3, GADD45B, CFB, VTCN1, GPNMB, CD52, OLFM4, CEACAM8, ZBED2, PEG3, CLEC4A,
CLC, CLEC7A, VEGFA, CD209, LAMP2, PRKAR2B, ROBO1, FAS, TRDV3, SERPINA1, SDC2, SELENBP1, SELENOP, DHCR24, EGR1, IFITM1, COL11A1, CPE, C5AR1, OGN, ZFPM2, CD24, MGAM, MICAL2, ACKR3

Decreased expression (65):
RAB4A, HOXB7, ALCAM, ITGA6, TOMM70, NOSIP, TFF1, DAG1, FSTL1, TRAPPC3, PLAAT3, TCN1, PTER, SUV39H1, JADE2, CCNA2, DKK1, NUP62, SMAD3, BLMH, PLK1, PLAC8, LBR, TMEM97, MELK,
ASCC3, TNPO1, F2RL1, NOTCH2, SRSF5, ZNF185, CDC25B, CTBP2, CXCL14, KCNN4, POLE2, IMPA2, MTERF3, E2F2, VAPA, CANT1, USP7, NRIP1, TBC1D4, USP1, TMX4, MARCKS, HOXC6, RHOF, MGLL,
SLC16A3, CRYBG1, SLC7A1, TCIM, MUC5B, MYO10, USP22, XPO1, PROM1, SRP54, ARMCX6, CHEK2, RPL36AL, RASA1, CEACAM5
